mist1 22510200 pancreas c57bl6 lof mouse gpl6246 gds4341
Mus musculus, Enrichr library TF-LOF Expression from GEO

Study: GDS4341
Set type: genes differentially expressed after knockdown, knockout, mutation or overexpression of the named gene
Resource: http://www.ncbi.nlm.nih.gov/geo/

Up-regulated or higher (788):
Gfra1, Eif2b2, Cldn10, Tmem9, Qtrt1, Tlcd1, As3mt, Nenf, Aifm3, Plekhb1, Itga1, Larp4, Sh3bgrl3, Tdh, Cox7c-ps1, Ino80d, Large2, Sec11c, Fry, Bphl, Slc37a3, Nr3c1, Ccni, Npdc1, Ceacam1,
Lcmt1, Rnft1, Zmym3, Foxred2, Pon3, Wdr7, CHR8:13021941-13022210, Mcrip1, Arl10, Arfgap3, Wdr13, Csrp1, Zfp59, Cyfip1, Sh2d7, Cyp7b1, B230307C23Rik, Slc31a2, Mib1, Tmem120b, Ltn1, Cd81, Rnf26, Dtna, Tmem181c-ps,
Rps26, Tox4, Stard7, Fam81a, Vamp8, CHR15:54143516-54143938, Nt5c3b, Klk1b4, Kcnj15, Tnrc6c, Wars1, Rnase1, Pgap2, Tsc22d1, Pm20d2, Hadh, Rpl27, Cers4, Amy1, Aldh7a1, Clic6, Riok3, Abhd13, Gprc5c, Vstm4,
Zmynd8, Wdr41, Ak3, Ola1, Creb3l2, Lmo4, Alg5, Fh1, 2900026A02Rik, Slc12a2, CHR7:125296994-125297124, D930020B18Rik, Capns1, Snhg16, Surf1, Ocln, Bcl11a, Extl1, Ilf2, Psmb6, Apcs, Serpini1, Pcmtd2, Mitf, Wwp1,
Cryzl1, Pla2g5, Izumo1, Ctrc, Asb8, Ptbp3, Rps11, Ca4, Rab25, Cabp1, Pde4dip, Gjb1, Asrgl1, Trit1, Ndufs3, Sult1c2, Dock4, Pycr1, Nfe2l2, Pdlim1, Slc7a6, Tle6, 9130230L23Rik, Edem3, Porcn,
Virma, Uqcr10, Aldh3a2, Tmem242, Fam187b, Gm3604, Ttyh1, Asb6, Nalcn, Nes, Or8j3, Etf1, Slc35h1, Mir718, Tmem150a, Ifi27, Sphk1, Abhd11, Mboat7, Odc1, Unc5a, Ddx59, Yipf6, Nherf2, Rufy1,
Dock1, Pepf, Rps6kb1, Fam171a1, Mecom, 1700086D15Rik, Stag1, Fgfr1op2, Pnlip, Mcf2l, Myo1d, Tmprss2, Inpp5e, Gck, Agmo, Atp5pd, Rragd, Fxyd6, Zp3, Necap1, Rps6ka2, Tbc1d23, Ivns1abp, Peg3, CHR11:104156438-104161739,
Rnh1, CHRM:3914-5016, BC034090, Eif3m, Nans, Fth1, Plcd1, Pank4, Slc44a3, Bin1, Notch1, CHR5:121736295-121754457, Dtx2, Agtrap, Bst2, Slc24a3, Fuom, Brcc3, Arfgef3, Pecr, Plpp3, Uchl5, Rpl7a, Antkmt, Ank3,
Gstm4, Cs, Aldh1a1, CHR7:48745829-48746969, Ndufa1, Nfasc, Tmem214, Plxna2, CHR6:133814735-133814993, BC026585, Cd3e, Kdm1b, Ezr, Kcnk6, Tmc7, Cdc42bpg, Dynll1, H2az2, Isyna1, Sla2, CHR15:27535908-27538405, Susd1, Bckdk, Slc30a7, Jmjd6,
Gng5, Nub1, Rnu7, Hcfc2, Slc17a9, Lpp, Wdr72, Gc, Ccnj, Brcc3dc, Atg4c, P2rx4, Abce1, Tead2, Abcf1, Micos10, CHR3:30577962-30594550, Josd2, Trrap, Ndufs8, CHR12:3521919-3523369, Scap, Iffo2, Kcmf1, Brca1,
Ttc7b, Cope, Kif1b, Prdm15, CHRX:151413882-151413991, Nudt4, Sugp1, CHR5:52767487-52830347, Ubxn6, Tifa, Pds5b, Klhl11, Fign, Pkp4, Adam10, Tstd3, Cdc50b, Uqcrb, Kif16b, Erp27, Rprm, Tmem47, Padi2, Iscu, Nr2c2,
Sfxn1, Qsox2, Parm1, Fus, Nudt22, Smarca1, Ints13, Qser1, Galnt5, Galk1, Ccdc141, Arl2, Sdhd, Cox6c, Lrba, Nphs1, Hsf2bp, 9330132A10Rik, Prss3b, Cldn9, Ehhadh, Gjb2, Aldh1l2, Wbp1, Rps16-ps2,
Nup62cl, Trip6, Dock7, Csnk1d, Mta3, Lrrc8b, Nipal2, Mpv17l, Gpc1, Rpl37, Tmem19, Ankmy2, S100a16, Gtf3c1, Pycr2, Epha3, AF357374, Ggt1, Xtbd1, Gm5848, S100a1, Cox7a1, Hyal3, Serpini2, Ehf,
Mir711, Snx1, Dnajc1, Impa1, Map4k4, Abhd2, Ap4b1, Bicd1, Kat2a, Moxd1, Soat1, Ddc, Clptm1l, Adh1, Bhlha15, Dnajc4, Nit1, Ralgapb, Tacc2, Rab27a, Col16a1, Tecr, Lama5, Zfp622, Rhoq,
Cxadr, Prom2, Nucb2, R3hcc1, Acacb, Pccb, Pawr, Bloc1s3, Rab11b, Plekha1, Dctn4, Nr6a1, Tmx2, Pla2g1b, Ift20, Adamts9, Nsd3, Decr1, Ldhb, Vsig2, Dmxl2, Spcs1, Vaultrc5, Asns, Cdc42ep5,
Ccpg1, Naip7, Rpl18, Gm5512, Snap29, Hid1, Tbccd1, Ndufb9, Nr4a2, Ints7, Hmgb1, Snx6, Poc1b, Pfas, Mettl26, Dixdc1, Ro60, Gal, Slc35f5, Gcdh, Vdac1, Fbxo8, Commd6, Vps53, Poglut1,
Akip1, Slc16a5, Irf2bp2, Vps28, Tia1, Naip1, Stambpl1, Klk1b11, Rmc1, Sidt2, Epcam, Gstt3, Ogdh, Atp5if1, Slc30a1, Fam234a, Aass, Mgme1, CHR10:41905020-41905238, Nudc, CHR6:127599851-127617678, Galm, Gm2663, Sytl1, Me3,
Slc18a2, Dync2h1, Oxct1, Snhg5, Upf2, Caprin2, Atp13a2, Mr1, Spryd7, Smagp, Atg2b, Aldh4a1, B4galnt1, Slc7a4, Sec24a, Spcs3, Nat8f2, Foxp2, Tst, Bmp3, Smim14, Cldn8, Arl6, Pi4k2b, Gtf2i,
Cog5, Dpp7, Ergic2, Serp1, Baiap2l1, Trappc12, Sod1, Spdef, Cat, Cd59b, Ergic1, Nr1h2, Cd9, Jak1, Ndufb11, Ptdss1, Coq8b, Susd2, Crb1, Nipsnap3b, Ctbp2, 4930503L19Rik, Hbs1l, Ifi30, Cd320,
Nono, Copz2, Fn3k, Egf, Pih1d1, Inppl1, Ntn1, Mia, Trappc3, Tmem86a, Akt2, Zfp101, Rnf123, Tesk1, Vezf1, Pde8b, Arpin, Prom1, CHR18:74938215-74938354, Gpatch2l, Dhrs11, Ptma, Foxo3, Tuba4a, Asl,
Elmod2, Chp1, Tmc4, Cnot10, Rab26, Zfp967, Nr1d1, Golm2, Dhrs1, Zcchc8, Arhgap44, AK141557, Tmem50b, Jmjd8, Ltap1, Ntaq1, Ubl5, Ap3m2, Slc46a3, Slc9a8, Ap3s1, Cblif, Fam221a, Gde1, Mmp15,
Ugt2b34, Tmem116, Ndufs4, Myo5c, Ccrl2, Lars1, Zbtb18, Ints4, Jtb, Tamm41, Fam91a1, Dagla, Ifngr2, Mnmip1, Slc40a1, Ufm1, Emp2, Uba5, Mthfd2, Tpp2, P2ry14, Otud3, A130010J15Rik, Mroh1, Agtpbp1,
Usf1, Dppa3, Erlin2, Wtip, Uri1, Igbp1, Bco2, Dlat, Glp1r, Cobll1, Npm1, Idh2, Arf3, Cmtm7, Selenof, Gabpa, Dusp26, Apba1, Sfxn2, Tram1, Ap2a1, Naaladl2, Ap4m1, Rps5, Hectd4,
Prkag1, Cabp2, Dennd4a, Parp11, Smarcc2, Or52m2, Vegfb, Rest, CHR3:107709700-107714157, Tbc1d9b, Ubp1, Taf1a, Nat8f4, Mia2, Eml3, Snx22, Thop1, Sirt4, Dek, Slc25a15, Ranbp3l, Ankrd24, Osbpl2, Rab3d, Cldn6,
Abcb6, Asah2, Otub1, Tpk1, Arsg, Slc38a1, Chst12, Cetn3, Ddx39b, Ccdc68, Zfp266, CHR14:61214992-61215531, Unc79, Tmem63b, Fam234b, Vps33a, Leprotl1, Sar1b, Qpctl, Itih4, Tes, Smpdl3a, Trak2, Elapor1, Elobl,
Aen, Htra2, Ell2, Sap18b, Nadk, Trip11, BC003331, Zfp809, Syne4, Trappc10, Mtx1, Coa5, CHRM:2676-2750, Sanbr, Gstm7, Sh3bgrl2, Aldoa, Spire1, Ero1b, Aig1, Epha7, Kdelr3, Rxrb, CHRM:14071-14139, 4921504E06Rik,
Ilf3, Afm, Os9, Ostm1, CHR14:49453839-49454209, Apip, Acnat1, Pcmtd1, Gpi1, Acsl5, Nox4, Rpl10a, Cdip1, Ube2i, Asb11, Stxbp2, C1rl, Pipox, Rps4x, Cd164, Lyrm9, Dhrs7, Paip2b, Enpp1, Suclg1,
Rnf11, Nopchap1, Ppif, Ndrg2, Tspan13, Lztr1, Rnd2, Gstm1, Rnase4, D630039A03Rik, Azgp1, Dynll2, Hdac10, Abcc1, Faap100, Scaper, Trabd, Tmem164, Pm20d1, B3galnt2, Vps11, Plpp5, Dusp22, Pls1, Prrg4,
Ocrl, Bex3, Plin3, Prdx2, Hsd17b13, Cers2, Ndst1, Echdc2, Abcg5, Cgrrf1, Phpt1, Cox6b1, Ints14, Got1, Aip, Vps13b, Eif3k, Akr1a1, Bbs7, Gabra4, Ybx1, Sdha, Psma6, Nr5a2, Wwox,
Ca8, Gltp, Plxnb2, LOC100504608, Akap19, Cela2a, CHR8:48525772-48525903, Elmo3, Coa7, Dydc1, Rab11fip4, Wdr59, Tex30, Fat3, Cad, Cox4i1, Mrtfb, Nle1, Impdh1, Tm4sf4, Liph, Zkscan1, Wfdc10, CHR18:77193265-77193380, Serf2,
Glo1, Rpl11, Suclg2, Cyp4v3, Psme1, Mrpl43, 4933431E20Rik, Etnk1, Acsf2, Gamt, Slc35d1, Kcnk1, Aff1, Eola1, Mta1, Nomo1, Abhd17a, Eif3j2, CHR12:117220471-117231581, Cox8a, Try4, Anxa6, Rab24, Chuk, Ints12,
Ppp1r1b, Rps27l, Polr1a, Tmem219, Fads3, Maged1, Usp3, Urah, Naa35, Vps35l, Paqr5, Snrpd2, Acot13
